Set: LJP006 HT29 24H-ZSTK-474-1.11
Species: Homo sapiens
Database: Enrichr library LINCS L1000 Chem Pert
Set type: genes differentially expressed after treatment with a drug or compound
Resource: https://clue.io/

Up-regulated or higher (44):
ABCC3, AMIGO2, AOPEP, APLP2, ASPH, CCN3, CD55, COMT, CST1, CTSZ, DAP, EPS8, ERBB3, ESD, FBP1, FOLH1, FOLR1, GALC, GRHPR, HOOK2, HOXB6, HOXB7, IPO13, JUN, KCTD12,
KDELR3, LDOC1, LIMCH1, MAGEA12, MAGEA3, MAGEA6, MAOA, PAN2, PAPSS2, PDGFC, PIK3IP1, RNF128, SPINK1, STXBP1, THBS2, TOX3, TSPAN3, UCP2, WDTC1

Down-regulated or lower (29):
- MSMB (microseminoprotein beta)
- KRT17 (keratin 17)
- CHST2 (carbohydrate sulfotransferase 2)
- GUCY1B1 (guanylate cyclase 1 soluble subunit beta 1)
- KRT5 (keratin 5)
- ARG1 (arginase 1)
- FABP5 (fatty acid binding protein 5)
- CA2 (carbonic anhydrase 2)
- CLU (clusterin)
- KAZN (kazrin, periplakin interacting protein)
- HIGD1A (HIG1 hypoxia inducible domain family member 1A)
- PLTP (phospholipid transfer protein)
- HERC5 (HECT and RLD domain containing E3 ubiquitin protein ligase 5)
- PLK1 (polo like kinase 1)
- GAL (galanin and GMAP prepropeptide)
- NAMPT (nicotinamide phosphoribosyltransferase)
- NR3C1 (nuclear receptor subfamily 3 group C member 1)
- C1S (complement C1s)
- IGHM (immunoglobulin heavy constant mu)
- CD24 (CD24 molecule)
- PGC (progastricsin)
- TSPYL5 (TSPY like 5)
- PCDH9 (protocadherin 9)
- SERPING1 (serpin family G member 1)
- MYLK (myosin light chain kinase)
- AEBP1 (AE binding protein 1)
- CCNF (cyclin F)
- FGFR3 (fibroblast growth factor receptor 3)
- SPARCL1 (SPARC like 1)
